# GABRP knockdown 96h HT29

Organism: Homo sapiens
Source: Enrichr library L1000 Kinase and GPCR Perturbations
Set type: genes differentially expressed after knockdown, knockout, mutation or overexpression of the named gene
Resource: https://clue.io/

Up-regulated or higher (300):
A4GNT, ABI2, ACSL6, ACTG1, ACVR2A, ADCYAP1R1, AGO4, ALLC, AMT, ANGEL1, ANKRD13C-DT, ANKRD26, AOC4P, APBA3, ARHGEF15, ASGR2, ASIC1, ATAD5, ATG10, ATXN8OS, B4GALT2, BRINP2, BTN1A1, BTN2A1, BTNL2,
BTRC, C2orf42, C8A, CABP5, CBLB, CCDC7, CCL25, CCNA1, CCT8L2, CCZ1, CD160, CD37, CD3E, CD3G, CD40LG, CETN1, CHRNA6, CHRNB3, CLMN, COQ6, CPSF4, CRY2, CSF2, CT55, CYBC1,
CYP17A1, DAP3, DHDDS, DIAPH2-AS1, DNAAF5, DNAJC16, DPF1, EBLN2, EDRF1, EIF3E, ELOC, ENTPD3, EPS15L1, ERV3-2, ESR1, EXTL1, FABP7, FAF1, FAM120A, FASTK, FER1L4, FLNB, FNDC4, FOXN3-AS2, FSCN3,
GABRA1, GDI2, GJA8, GKN1, GNA13, GNB1L, GNL3, GPATCH3, GPR22, GPR65, GSTT4, GZMH, H6PD, HCG4B, HCN2, HLA-DQB1, HOXA4, HPS6, HRG, HSPBAP1, HTR1D, HTT, HYAL4, IFI16, IFNA1,
IFNA7, IFT122, IL21R, IL22, IL3, IL36RN, INTS15, IRF3, ITGAM, ITIH1, KANSL3, KAT7, KAZN, KCNC4, KCNJ6, KCNQ1DN, KDM8, KHDC4, KIF17, KIF21B, KIR2DL2, KIZ, KLK13, KLRD1, KRT37,
KRT38, KRTAP1-1, LCOR, LGI2, LINC00574, LINC02249, LOC100130331, LOC339290, LRRC31, LTBP2, LUZP4, MADCAM1, MAMLD1, MAT2A, MC5R, MCM3AP, MEGF8, MEPE, MITF, MLH3, MMP24, MMP27, MOGAT2, MOS, MTM1,
MX1, NAP1L2, NARF, NBR2, NDUFB6, NDUFV1, NECAB3, NFATC3, NGLY1, NLRP3, NME5, NOL8, NOTCH3, NOVA1, NPAP1, NPDC1, NPY4R, NR4A1, NR6A1, NRXN3, NUMB, NUP42, NUP88, OR12D3, OR6A2,
OR7E14P, OR7E19P, P2RY4, PACS2, PCNX2, PCTP, PDX1, PFKFB2, PHF8, PICK1, PIK3CD, PIM2, PIN4, PKIG, PNMA3, PNN, POLG, POLR2J4, POLR3B, PPFIBP2, PPM1A, PRPF40A, PSG6, PTPN14, PTPN22,
PYHIN1, RAB26, RAB35, RAB3D, RAB4B, RAB6B, RALGPS2, RBM15, RBM25, RDH16, RDH8, REL, RGS6, RIN3, RINT1, RPGR, RPGRIP1, RPL10A, RPL13P5, RPL26, RPL6, RPS15, RPS6, RPUSD2, RSU1,
SATB2, SCAND2P, SCN10A, SDHB, SEMA4F, SENP7, SERPINF2, SETDB1, SGCD, SH2B1, SH2D3C, SLC12A5, SLC1A4, SLC24A2, SLC25A17, SLC25A38, SLC31A1, SLC39A2, SLC4A10, SLC5A1, SLC5A7, SLC8A2, SLITRK3, SNX29, SOX2,
SPTBN5, SSTR4, STARD8, STEAP1B, STOML2, SUMO2, SUPT7L, SYT12, TAAR5, TAF1C, TAOK3, TAT, TBK1, TCTN1, TEX15, TEX264, TEX28, TIMM17A, TMEM161A, TMEM74B, TMEM8B, TNFRSF9, TNR, TP53I11, TRADD,
TRAPPC14, TRD, TRHR, TRIM31, TRPV6, TSPAN12, TSPY1, TTF1, TUBA1C, UBA5, UQCC1, USP2, USP22, WDR59, WNT11, YBX3, ZDHHC17, ZNF180, ZNF37BP, ZNF408, ZNF446, ZNF518A, ZNF574, ZNF589, ZSCAN32

Down-regulated or lower (300):
ACAT2, ACTR3B, ADAM3A, ADARB2, AFF4, AGMAT, AHCY, ANKRD27, ANTXR1, ANXA13, AREG, ARHGAP28, ARPC4, ARR3, ARRB1, ASAP1-IT1, ATP1B1, ATP1B3, ATP2B3, ATP5MC2, ATP6AP1, ATXN7L1, BFSP2, BICRAL, BOK,
BPNT1, C2CD5, C5AR2, CASR, CCDC106, CCDC25, CCDC93, CCNK, CDC123, CDC14A, CDH17, CDK5R2, CFL1, CHCHD2, CIC, CLTC, CNOT9, COLQ, CORO1C, COX7A2, CPT1A, CRH, CSRNP3, CTDP1, CYTH1,
DCAF17, DNAAF1, DNAJC6, DOCK5, DR1, DRG2, DYM, DYNLL1, DYRK1A, EBI3, ENPEP, EP300, EPB42, EPO, ERBB2, ERVMER34-1, EVA1B, EXOG, FAM110D, FAM168B, FAM76A, FBXL2, FBXW10B, FLJ11292, FMO4,
FOXM1, FOXN1, FOXN3, FXN, FXR2, FXYD7, G3BP1, GADD45GIP1, GBA3, GFRA2, GLB1L, GLP2R, GNAI2, GNPDA1, GOSR1, GPD2, GPR135, GPR20, GPR39, GPR52, GSR, GSTCD, GSTT2, GTF3C2, H2AC18,
H4C13, H4C4, HACD3, HEXB, HNRNPK, HNRNPU, HOMER2, HOXA11, HR, HSF2BP, HTR2C, HTR7, HUS1, IBSP, ICMT, IGFBP2, IL1A, IL33R, IL4, INS, ITGAE, ITGB3, JMJD1C, KCNA2, KCNJ3,
KCNQ4, KIAA0040, KIR3DX1, KRT35, LAMC2, LAMC3, LINC00474, LMAN1L, LMTK2, LOC100129361, LOC100130741, LOC100287590, LSR, MAGEL2, MARK2, MBL1P, MBNL2, MCF2L, MDFI, MED12, MGAT5, MIR22HG, MMP17, MNT, MRPL40,
MRS2, MSH4, MTMR6, MTNR1A, MUC5AC, MYH13, MYRF, N4BP1, NAALADL1, NCAPH2, NCR2, NDOR1, NDUFA9, NDUFAF7, NEUROD4, NEUROG3, NFE2L1, NKAIN1, NOP14-AS1, NOVA2, NR2C2, NRAS, NRP1, NTS, OPRL1,
OPRM1, ORC4, ORMDL2, OSBP, OTOF, OTUD7B, OXCT2, PAGR1, PAQR5, PART1, PAX7, PBLD, PCDHA3, PCDHB11, PCYT1A, PGAP4, PIK3IP1, PIWIL2, PLEKHH3, PMEPA1, POU2F2, POU3F1, PPM1G, PPP1CB, PPP2CA,
PPP4R2, PRAMEF12, PRDM8, PRIM2, PRPF39, PTGER1, PTPN21, PTPRS, PTS, PVALB, RAB22A, RBBP8, RBBP9, RETREG2, RGS7, RMND5A, ROS1, RPLP2, RPS28, RPS29, RPS3A, RTN4, RXRG, S100A1, SEC24A,
SECISBP2L, SEMG1, SGCA, SGF29, SH3TC2, SIGIRR, SLC16A10, SLC22A8, SLC25A21, SLC25A42, SLC25A44, SLC35B1, SLC4A1AP, SLC5A2, SLC5A6, SLC6A7, SMC3, SNRPC, SON, SOSTDC1, SPTLC3, SRPRA, SSTR1, STEAP4, STIP1,
STK25, STMN3, STXBP2, SULT1A2, SURF1, TARBP2, TASOR2, TBC1D10B, TBC1D15, TBC1D22B, TBL1Y, TESPA1, TGM4, THAP9, TIA1, TIPARP, TLK1, TMED1, TMEM115, TMEM248, TMEM40, TNFRSF21, TP53AIP1, TRIM5, TRMT61A,
TSKS, TSN, TSPAN1, TUB, TUT1, UBE2B, USO1, USP32, VDAC1, VPS13A, VPS13D, VPS53, VSIG10, VSIG4, WSB2, XAB2, XIAP, ZMYM2, ZNF124, ZNF280D, ZNF329, ZNF550, ZNF814, ZSCAN12, ZXDB
